CPC014 VCAP 24H-bl-076-10.0
Homo sapiens, Enrichr library LINCS L1000 Chem Pert

Set type: genes differentially expressed after treatment with a drug or compound
Resource: https://clue.io/

Up-regulated or higher (30):
- P2RY13 (purinergic receptor P2Y13)
- CYP2A7 (cytochrome P450 family 2 subfamily A member 7)
- PTGDR (prostaglandin D2 receptor)
- NPRL3 (NPR3 like, GATOR1 complex subunit)
- APOE (apolipoprotein E)
- ADH5 (alcohol dehydrogenase 5 (class III), chi polypeptide)
- CTBP2 (C-terminal binding protein 2)
- MOG (myelin oligodendrocyte glycoprotein)
- CDC14A (cell division cycle 14A)
- EDEM3 (ER degradation enhancing alpha-mannosidase like protein 3)
- CASP6 (caspase 6)
- CAPN10 (calpain 10)
- PLS1 (plastin 1)
- PTPRB (protein tyrosine phosphatase receptor type B)
- DNAJC6 (DnaJ heat shock protein family (Hsp40) member C6)
- SOS2 (SOS Ras/Rho guanine nucleotide exchange factor 2)
- HRH3 (histamine receptor H3)
- DAG1 (dystroglycan 1)
- IFNA2 (interferon alpha 2)
- GRIN1 (glutamate ionotropic receptor NMDA type subunit 1)
- SHTN1 (shootin 1)
- BABAM2 (BRISC and BRCA1 A complex member 2)
- ATF7IP (activating transcription factor 7 interacting protein)
- DUSP7 (dual specificity phosphatase 7)
- CASKIN2 (CASK interacting protein 2)
- IFT81 (intraflagellar transport 81)
- CCDC144A (coiled-coil domain containing 144A)
- PROS1 (protein S)
- C6orf47 (chromosome 6 open reading frame 47)
- HEXA (hexosaminidase subunit alpha)

Down-regulated or lower (32):
ADRB2, AHCYL2, ALDH18A1, BCKDHB, C6orf62, CD33, CES3, CNOT4, COL4A6, DENR, DUSP3, FAM234B, GABRG2, GAP43, GRK3, HGF, LSR, MYL9, PIP4K2B, PSME2, RAI14, REEP4, REEP5, RPA1, RRP12,
TGFBR2, ZNF783, ZNF787, ZNF79, ZNHIT2, ZNHIT3, ZNHIT6
